Gene set: Contextual Epigenetic Adenocarcinoma Gata6 GSE124603 1
Species: Mus musculus
Database: Enrichr library RNAseq Automatic GEO Signatures Mouse
Study: GSE124603
Set type: genes differentially expressed between conditions of a GEO RNA-seq study

Up-regulated or higher (250):
Hs3st1, Nae1, Klf4, Maoa, Cpa4, Bend4, Prrg4, Pmp22, Pim1, Nfkbiz, Dgkk, Ctse, Uchl1, Eif5a2, Klhdc4, Prkd1, Prl2c3, Serpinh1, Inhba, Rdh10, Cldn18, Hpse, Susd1, Rnps1, Mrgprb9-ps,
Zcchc3, Fanca, Ptprb, Ddr1, Serpinb9b, Ezh2, Btc, Myo16, Tspan15, Fsd1l, Cttnbp2nl, Fez2, Ikzf4, Ppp2r2c, Agpat4, Dpysl5, Camsap3, Syngr3, Myo7b, Clu, Tppp3, Acan, Cxcl1, Klrc1, Klhl1,
Nox4, Bdnf, St3gal6, Sh3gl2, Srp54b, Lhx9, Thsd7a, Nts, Eya4, Adcy1, Slc39a8, Hs6st2, Cftr, Igfbp3, Map3k1, Jpt2, Dusp10, Irf6, Map2, Xpo5, Dsg3, Rhoc, Smarcd3, Camk1d, Dock3,
Nnat, Krabd3, Serpinb2, Gprc5b, Hmgn2, Slain1, Akap5, Mpdz, Csgalnact2, Rassf5, Sorbs2, Bmp8b, Akap12, Tek, Efna5, Atp10b, Mcam, Nrn1, Tead2, Tdrd5, Gca, Wnt7a, Arhgef16, Cdc42ep3, Gm9195,
Mtmr7, Clip4, Tmlhe, Mecom, Sipa1l2, Ccnd2, Epcam, Dapk1, Dsg2, Eif1ad16, Itpripl2, Kank1, Aldh1a1, Tpm4, Obsl1, Palld, Slc7a6, Ret, Sema5a, Cytip, Bcat1, Zic3, Arhgef10, Podxl, Arl2bp,
Lrp2, Ssx2ip, Sptbn2, Fez1, Pcdh9, Nbea, Fbln2, Sfn, Col4a4, Zfp40, Sirpa, Tuft1, Slc25a48, Mrgprb2, Il1a, Nopchap1, Hmgb2, Efemp1, Faxc, Tcte2, Slc14a1, Tmem106b, Layn, Col4a3, Dock11,
Nrcam, Chn2, Pla2g7, Ssbp3, Tspan8, Bex1, Cbfa2t3, Cd2ap, Foxn1, Flnc, Sulf1, Krt23, Tnfaip3, Prss23, Serpinb6b, Man2a1, Adamtsl5, Nrp1, Efnb2, Hip1, Rab6b, Hjurp, Aff2, Pwwp3b, Mkx,
Sdcbp2, Bcl2l15, Myo5c, Zfp52, Serpine2, Vnn1, Wiz, Klk10, Jph1, Psd3, Slc9a2, Prl, Sult4a1, Sh2d4a, Cdh3, Ctsh, Pcdhgb6, Ggh, Afdn, Emb, Crim1, Scara3, Ctla2a, Sh3rf1, Adamts6,
H2-M10.4, Trip10, Camta1, Tdrp, Scel, Prex2, Hpcal4, Trac, Nid1, B4galt6, Khdrbs3, Nectin3, Ltbp4, Loxl2, Onecut3, Cdh1, Foxg1, Myh14, Samd5, Ifi202b, Prom1, Glipr1, Cd59b, Tmem51, Hook1,
Auts2, Abcc5, Cbs, Clic3, Fermt1, Brsk1, Trpv4, Adam9, Cfap20dc, Cerk, Sytl5, Fam107b, Sik2, Spry1, Spry2, Rps3a1, Jund, Pfkfb3, Adgrl2, Gatm, Dsc2, Fam81a, Ptchd4, Pcsk9, Fer

Down-regulated or lower (250):
AA986860, Abcb1a, Abcc3, Acsbg1, Acsf2, Adgrg6, Adi1, Ahcyl1, Ahr, Alcam, Aldh1a2, Angptl2, Ank, Aox1, Apln, Aqp5, Aqp8, Arhgap42, Asap2, Atp8b1, B3galt1, Bace1, Bahcc1, Bgn, Bin1,
Bmp7, Bst1, C3, Ca5b, Capza1-ps1, Casp3, Ccdc9b, Cd14, Cdh2, Cdkn1c, Cdyl2, Ceacam1, Chchd10, Cldn6, Cldn9, Cmtm8, Cndp2, Cntn2, Col1a1, Col7a1, Col8a1, Coro6, Cpeb4, Cpsf3, Creg1,
Csf1, Ctsc, Ctsw, Cxcl12, Cxcl3, Cxcl5, Cyp1b1, Cyp3a13, Cyth4, Ddx1, Dhrs3, Dock4, Dock8, Dram1, Dtnb, Dtx3l, Dysf, E2f6, Ecm1, Eea1, Efemp2, Egfr, Ehd4, Ehf, Epg5,
Ermard, Fgf1, Fkbp11, Flrt2, Flt4, Foxf1, Fth1, G6pc3, Galnt1, Gas7, Gask1b, Gata6, Gcnt4, Gdnf, Gm14292, Gm14419, Gm18830, Gm6166, Gm6650, Gm6982, Gm7381, Gm8276, Gpc4, Gpr87, Gprin3,
Grb14, Gstm1, Gvin-ps2, Gvin1, Gzme, Hars1, Hbegf, Hectd1, Hexa, Hmga1b, Hmgcll1, Homer2, Hpcal1, Hspa9, Hunk, Id2, Ifngr1, Igfbp4, Il18rap, Il1rap, Il34, Ino80c, Insm1, Iqgap2, Irs1,
Irx3, Itga2, Itgav, Itgb3, Itprid2, Kcnq1, Kif20a, Kif3c, Krt5, Laptm4a, Lef1, Lgr6, LHFP, Lipg, Lman1l, Lox, Ltbp2, Mab21l4, Map3k20, Marcks, Mcpt8, Mdfic, Megf10, Mgst2, Mme,
Mtrnr2l7, Mttp, Muc20, Muc4, Mylk, Ndrg2, Ndst1, Nedd9, Niban1, Nkx2-1, Nol4l, Nr2f1, Nr3c2, Nt5e, Optn, P2ry12, Padi2, Parp9, Pcdh1, Pcdh18, Pcdh7, Pcdhgc3, Pdia6, Pdlim5, Pfdn1,
Pik3r1, Pla2g6, Plcb4, Plch1, Plekhs1, Pon3, Porcn, Ppbp, Ppm1l, Prrx2, Psme1, Ptgr3, Ptgs1, Ptpn22, Ptprm, Ptprn, Rab38, Raet1e, Rai14, Rida, Rock2, Rps2-ps10, Rps3a3, S100a13, S100a16,
S100a7a, Samd9l, Scin, Sfmbt2, Sgms1, Spp1, Shisa6, Sil1, Slc16a3, Slc26a2, Slc35a4, Slco2a1, Slco3a1, Sorbs3, Xdh, Sox11, Sparc, Speer3, Spmip3, Spns2, Srgap3, St6galnac4, St8sia6, Sypl1, Tenm4,
Tex2, Tlr3, Tmed7, Tmem176a, Tmem176b, Tmem252, Tmprss11e, Lcp1, Tpd52l1, Trpa1, Tshz1, Tubb6, U90926, Ube2q2, Ucp2, Unc13c, Unc5b, Vcam1, Vim, Vwa8, Wipf1, Wscd1, Zeb1, Zfp697, Zmat2
